Set: CPC006 HCC15 6H-hki-272-10.0
Species: Homo sapiens
Database: Enrichr library LINCS L1000 Chem Pert
Set type: genes differentially expressed after treatment with a drug or compound
Resource: https://clue.io/

Up-regulated or higher (61):
- SIGLEC8 (sialic acid binding Ig like lectin 8)
- MVB12B (multivesicular body subunit 12B)
- TDRD3 (tudor domain containing 3)
- CACNG4 (calcium voltage-gated channel auxiliary subunit gamma 4)
- PTK2B (protein tyrosine kinase 2 beta)
- MAGI1 (membrane associated guanylate kinase, WW and PDZ domain containing 1)
- ZWINT (ZW10 interacting kinetochore protein)
- INF2 (inverted formin 2)
- RPL18 (ribosomal protein L18)
- IGKC (immunoglobulin kappa constant)
- IPPK (inositol-pentakisphosphate 2-kinase)
- KDM3A (lysine demethylase 3A)
- CYP2E1 (cytochrome P450 family 2 subfamily E member 1)
- JAG2 (jagged canonical Notch ligand 2)
- ZXDB (zinc finger X-linked duplicated B)
- ITGA4 (integrin subunit alpha 4)
- PTMA (prothymosin alpha)
- RGS9 (regulator of G protein signaling 9)
- C5 (complement C5)
- PLA2G2E (phospholipase A2 group IIE)
- TRIM13 (tripartite motif containing 13)
- STAMBP (STAM binding protein)
- HACL2 (2-hydroxyacyl-CoA lyase 2)
- NPAS2 (neuronal PAS domain protein 2)
- DPF2 (double PHD fingers 2)
- TAF6 (TATA-box binding protein associated factor 6)
- ZWILCH (zwilch kinetochore protein)
- BTBD2 (BTB domain containing 2)
- MEAK7 (MTOR associated protein MEAK7)
- SOS2 (SOS Ras/Rho guanine nucleotide exchange factor 2)
- CACNG5 (calcium voltage-gated channel auxiliary subunit gamma 5)
- GJB3 (gap junction protein beta 3)
- FBXO9 (F-box protein 9)
- PODXL (podocalyxin like)
- APOE (apolipoprotein E)
- ASRGL1 (asparaginase and isoaspartyl peptidase 1)
- MICALL1 (MICAL like 1)
- AP1S1 (adaptor related protein complex 1 subunit sigma 1)
- C2CD5 (C2 calcium dependent domain containing 5)
- TM4SF1 (transmembrane 4 L six family member 1)
- UBR7 (ubiquitin protein ligase E3 component n-recognin 7)
- SPICE1 (spindle and centriole associated protein 1)
- IFNA14 (interferon alpha 14)
- ZXDC (ZXD family zinc finger C)
- TM9SF1 (transmembrane 9 superfamily member 1)
- IGHM (immunoglobulin heavy constant mu)
- YME1L1 (YME1 like 1 ATPase)
- COPS7B (COP9 signalosome subunit 7B)
- NPHS1 (NPHS1 adhesion molecule, nephrin)
- DECR2 (2,4-dienoyl-CoA reductase 2)
- CAST (calpastatin)
- CYP2W1 (cytochrome P450 family 2 subfamily W member 1)
- CDH3 (cadherin 3)
- OR10J1 (olfactory receptor family 10 subfamily J member 1)
- ISG20 (interferon stimulated exonuclease gene 20)
- KLHL27 (kelch like family member 27)
- ITSN2 (intersectin 2)
- IDH3A (isocitrate dehydrogenase (NAD(+)) 3 catalytic subunit alpha)
- RELB (RELB proto-oncogene, NF-kB subunit)
- COPS8 (COP9 signalosome subunit 8)
- SLC30A10 (solute carrier family 30 member 10)

Down-regulated or lower (27):
- SGF29 (SAGA complex associated factor 29)
- SLC25A16 (solute carrier family 25 member 16)
- PACSIN3 (protein kinase C and casein kinase substrate in neurons 3)
- HCG4 (HLA complex group 4)
- PLCB3 (phospholipase C beta 3)
- BAHCC1 (BAH domain and coiled-coil containing 1)
- CCNL2 (cyclin L2)
- FOXG1 (forkhead box G1)
- MTERF3 (mitochondrial transcription termination factor 3)
- ARHGAP25 (Rho GTPase activating protein 25)
- AGL (amylo-alpha-1,6-glucosidase and 4-alpha-glucanotransferase)
- WDR26 (WD repeat domain 26)
- GP2 (glycoprotein 2)
- MYDGF (myeloid derived growth factor)
- HEATR1 (HEAT repeat containing 1)
- HLA-DMA (major histocompatibility complex, class II, DM alpha)
- FDFT1 (farnesyl-diphosphate farnesyltransferase 1)
- GATA3 (GATA binding protein 3)
- SOX4 (SRY-box transcription factor 4)
- HNRNPL (heterogeneous nuclear ribonucleoprotein L)
- CACNB1 (calcium voltage-gated channel auxiliary subunit beta 1)
- CIB2 (calcium and integrin binding family member 2)
- LPAR2 (lysophosphatidic acid receptor 2)
- AMIGO2 (adhesion molecule with Ig like domain 2)
- NR2C2 (nuclear receptor subfamily 2 group C member 2)
- GPAA1 (glycosylphosphatidylinositol anchor attachment 1)
- DPY19L2P2 (DPY19L2 pseudogene 2)
